Organism: Homo sapiens
Source: Enrichr library LINCS L1000 Chem Pert
Set type: genes differentially expressed after treatment with a drug or compound
Resource: https://clue.io/

Up-regulated or higher (159):
WASHC3, VWA7, GNAI3, CLP1, DLGAP4, CACNB2, ANGEL2, DDX52, H2AX, E2F3, DYNLL1, ATP6V0E1, POGLUT2, BMP1, ARF3, CHRDL1, EPHA3, CREBZF, OTUB1, AKAP9, NPBWR2, ATRX, ELP4, DMTN, BMP15,
CCDC144A, PLEC, IGHM, OPRM1, HADHA, EPHB2, SLCO5A1, DCUN1D4, HEXIM1, GNAQ, CEP170, GHR, DTL, ARHGDIA, CACNA1D, ASIC2, NOP16, KAT7, ASPH, AZGP1, CCNA2, COL19A1, PLPBP, DNAH6, ATXN10,
EPS8, SYNGR3, EHD1, TMEM97, CACNA1I, CBX3, ST3GAL6, CORO1A, ARPP19, DHRS12, KHDRBS3, CEP85, KIF1B, LSM14A, FIS1, FOXC2, STK10, EIF3A, ISYNA1, PRKCQ, APOE, NOTCH1, MELK, RHOV, ZNF586,
CACYBP, PTK2B, FOXG1, AURKA, DICER1, APLP1, FAM234B, CTSS, ALDOB, ITGB3, GLI2, FAS, GULP1, DPF2, PLCB3, GOLGA1, B9D2, PRY, BEST2, GCFC2, AKR1C3, APLNR, ADCYAP1, FRS2, SPAG7,
TLL2, ACAT2, DAG1, CREBBP, ABCA5, GLE1, ADH5, IKBKB, FAM53C, NR2F6, RIPOR1, CHMP6, MACF1, GTF2E2, CCDC59, BZW1, AVP, DNMT3L, RARB, PMPCA, BCKDK, DDX27, GNB5, APIP, WWC2,
NFIB, SCP2, CHIT1, EIF2D, PLS1, PPIL2, GADD45A, C11orf71, ADAMTS7, EXOG, EDEM2, PNLIPRP2, GDF10, TMT1A, ANXA11, ALAS1, MAP3K4, PRCP, ANK1, CDC5L, ANP32A, CFH, RASA1, DPM3, EGFR,
LAMB4, DR1, PMP22, CYP39A1, HSPH1, AGFG2, HCG4B, PTPRF, CLASP2

Down-regulated or lower (159):
ACSL5, ACTB, ACTR5, ACVR1, ADAMTS6, ADAMTS8, ADD3, ADGRE3, ADGRE5, AJAP1, AKAP9, AKT1, ALDOA, AMD1, AMH, ANKRD36BP2, ANXA2P3, APPBP2, ARHGAP25, ARL4C, ASGR1, ATP4B, ATP5MJ, ATP7A, AURKA,
B3GALT1, BAD, BICD2, BRD4, BTN3A1, C2CD2, CAD, CALML3, CAMK2G, CARD8, CBLB, CCL17, CCNH, CCNP, CD24, CD47, CDC42EP2, CDKL5, CDV3, CENPC, CES3, CHD7, CHIC2, CLCA1, CLEC1B,
CLINT1, CNIH1, CNOT6, CNPY2, COL5A1, COL6A1, CR2, CRIPT, CROCC, CYP1A2, CYP2A7P1, DAXX, DBN1, DHDDS, DICER1, DUSP3, DUSP4, EAF2, EED, EFCAB14, EIF1, EML3, ENTPD4, EPAS1, EPHA4,
ERLIN1, F3, FBLN2, FTSJ1, G6PC2, GABBR2, GH1, GID8, GLOD4, GNA11, GPATCH3, GPR161, GRK3, H2AC8, HILPDA, HNF4A, HNRNPL, HR44, IFI44L, IFNA10, IHH, IL17RC, IL22RA1, INF2, ING1,
IRF5, ITIH4, JPT2, KCNK15, LILRB3, LSR, LYRM1, MFNG, MOG, MYL9, NAV2, NCK2, NIBAN1, NOP14-AS1, NOS2, NPAS2, NRCAM, NRIP3, NRP1, NUDT7, OXCT1, P2RY13, POLR1HASP, POU2F2, PRAMEF11,
PRDM5, RBM48, RFX5, RIDA, RPL39L, RTN3, SF1, SHB, SIKE1, SLC25A46, SLC29A1, SLF2, SMNDC1, SNCA, SNRPD3, SPTAN1, TATDN2, TFEB, TIMM17B, TMEM242, TRAPPC6A, TRPV6, TUBB6, VPS72, YRDC,
ZKSCAN5, ZMYM2, ZNF783, ZNF839, ZNF84, ZNHIT2, ZNHIT6, ZP2, ZPBP

Set: CPC013 VCAP 24H-vorinostat-10.0
